Organism: Homo sapiens
Source: Enrichr library LINCS L1000 Chem Pert Consensus Sigs
Set type: genes differentially expressed after treatment with a drug or compound
Resource: https://maayanlab.cloud/sigcom-lincs/#/Download

Up-regulated or higher (248):
ACTA2, ADA, ADD3, ALCAM, ALDH1A2, ALDH2, ALOX5AP, ANXA6, APOBEC3B, APOBEC3G, AR, ARHGAP32, ARL6IP1, ARMCX3, ARMCX6, ASPM, ATF3, ATP8B1, B2M, B3GALNT1, BAG2, BATF3, BBX, BIRC3, BMP4,
BTG1, BTN3A2, CAPRIN1, CASP2, CAV2, CCNB1, CCNB1IP1, CCND1, CCT2, CD226, CD3D, CD69, CD83, CDC25B, CDK5R1, CDKN2C, CEBPA, CHD9, CHI3L2, CHST11, CLCN3, CLU, COCH, COG7, COL1A2,
COL3A1, COL5A2, CRABP2, CREB1, CRYBG1, CST7, CTSK, CX3CR1, CXCL8, CYP1A1, DAZAP2, DCLRE1C, DCP1A, DCT, DDX21, DDX60, DHRS2, DONSON, DSE, DSTYK, EDNRA, EIF1AX, EIF2S3, EIF5A, ERAP1,
FABP7, FSTL1, FTO, GALNT10, GATA6, GBP1, GDI2, GINS1, GLA, GLIPR1, GPR65, GREB1, GZMA, HACD3, HAT1, HERC5, HIC2, HLA-DQA1, HMBOX1, HNMT, HSDL2, HSP90AA1, HSPA5, HSPA8, HTATIP2,
IARS2, IFI27, IFI44, IFI44L, IFI6, IFIT5, IGFBP6, IL2RG, IL32, ITGAE, ITGB3BP, JUN, KIF14, KLF10, KLRK1, KMO, KPNA2, LAMP3, LCK, LCP1, LGALS1, LIMA1, LMNB1, LONP2, LPP,
LRRN3, LSM5, LUM, LY75, LYRM2, MAMLD1, MAPRE1, MARCKSL1, MATN2, MCAM, MCL1, MLANA, MMP1, MMP3, MSX1, MXRA7, NAT1, NCOA4, NDRG3, NEK7, NEMP1, NFKBIE, NLRP2, NMI, NR3C1,
NUCKS1, NUP37, NUP43, NUSAP1, OAS1, OAS3, OAT, PAICS, PALLD, PBK, PCLAF, PCTP, PDE4B, PGK1, PHLDA1, PITX1, PLAC8, PLCB3, PLGRKT, PMP22, PNMA2, POP5, POSTN, PPA1, PRAME,
PRKCQ, PRKD3, PROS1, PRPF4, PSIP1, PSMB9, PTPN4, PURA, RAB27A, RAC2, RAD23B, RALB, RASGRP1, RBP1, RCAN1, RCBTB2, REL, RGS1, RGS16, RHOB, RHOBTB3, RHOC, RHOH, RPN2, RPS26,
RRM1, RRM2, S100B, SCN3A, SDCBP, SELL, SERPINB9, SET, SH3BGRL, SLC16A1, SLC2A10, SLC39A14, SLC39A6, SNCAIP, SORD, SP140L, SPATA20, SPINK2, SRC, SRSF6, SSPN, SSR3, ST13, ST6GALNAC2, STAT1,
SUMO3, TARBP1, TARP, TBX3, TCEAL9, TCF7, TMEM176A, TMEM176B, TMEM255A, TNFAIP3, TNFSF10, TOMM20, TPD52, TRA2B, TRAF5, TTC39A, TUBB2A, UBE2G2, USP18, WASHC4, XAF1, XPO1, ZWINT

Down-regulated or lower (246):
ACSL1, ADGRL2, ADI1, ADRB2, AGR2, AGTR1, AHNAK2, AKR1C1, AKR1C2, ALDH1A1, AMPH, AQP3, ASS1, ATP6V0D1, ATP9A, AXL, B9D1, BAD, BAG3, BEX1, BLNK, BPI, BSG, BTBD3, C1QB,
C4BPA, C5AR1, CA12, CALM3, CAMP, CARMIL1, CD163, CD55, CDH16, CEACAM7, CEACAM8, CHIC2, CITED2, CLDN10, CLEC3B, CLIC5, CNPY3, COPE, CPM, CRHBP, CRIP2, CRISP3, CRYM, CTSV, CUTA,
CXADR, CYP4B1, CYP4F3, DACH1, DAPK1, DBN1, DCLK1, DDAH1, DDX3Y, DEPTOR, DNAJB6, EHD3, EIF1AY, ELK3, EML1, EMP2, EMX2, ENPP2, EPHA2, F2RL1, FARP1, FBN2, FCGRT, FGF13, FGFR3,
FHL1, FIS1, FKBP5, FOLR2, FOXG1, FPR1, FUT1, GABRP, GAPDH, GAREM1, GCA, GCHFR, GCNT3, GNAI1, GNAS, GPC3, GPNMB, GSTA1, HDAC9, HMGA1, HS3ST2, HSPB8, IDE, IL18, IMPA2,
INA, INPP5A, KDM5D, KIAA0930, KLF5, KRT15, KRT17, KRT7, LAMA5, LDOC1, LGR4, LPAR2, LYVE1, MANSC1, MAPKAPK2, MDFIC, MECOM, MEF2C, MERTK, MFAP4, MFAP5, MGLL, MGMT, MMP9, MOXD1,
MRPS2, MS4A4A, MSLN, MSRA, MTCL1, MUC16, MUC5AC, MUC5B, MYO5C, MYOF, MYRF, NBEA, NFATC4, NIT1, NLGN4X, NOTCH1, NPTX1, NPTX2, NPY1R, NR1H2, NRGN, NUAK1, NUCB1, NXN, ODC1,
OGDH, OSBPL10, OSBPL1A, P4HTM, PAK1, PDE2A, PDK4, PENK, PGC, PITPNC1, PLAAT3, PLBD1, PLCB1, PLD3, PLPP2, PMM1, POLR2I, PPL, PRKCZ, PSCA, PTGDS, PTP4A3, PTPN13, PTPRN2, PXN,
RAB40B, RABAC1, RAP1GAP2, RCAN2, RIPOR2, ROBO1, RPS4Y1, RRAD, RTN1, RUVBL1, S100A12, S100A4, S100A8, S100A9, S100P, SCEL, SCGB1A1, SCNN1A, SDC1, SECTM1, SEMA3C, SEMA3F, SERPINB6, SERPINB7, SERPINI1,
SETBP1, SFRP1, SH3GL3, SH3TC1, SHC1, SLC17A7, SLC6A14, SLCO4A1, SLIT2, SLPI, SMTN, SMURF1, SNAP25, SOHLH2, SOX11, SPINK1, SPRY1, ST18, STK24, SUPT5H, SYBU, SYT1, TACC2, TBC1D8, TCN1,
TECR, TGFBR2, THY1, TIMP2, TLE5, TLR4, TMEM47, TMSB15A, TNFRSF21, TNIP1, TNNT1, TPPP3, TPSAB1, TPSB2, TRIM29, UBE2M, UPK1B, VPS51, VSIG4, WDR13, YIPF3

Gene set: Anacetrapib
